Organism: Homo sapiens
Source: Enrichr library RNAseq Automatic GEO Signatures Human
Set type: genes differentially expressed between conditions of a GEO RNA-seq study

Up-regulated or higher (250):
ABLIM3, ACVR2B, ADA, ADGRG1, ADRB2, ANKRD29, ANKRD6, APBB2, APOBEC2, APPL2, ARHGAP18, ARHGAP21, ARHGAP28, ARID4A, ARID5A, ARL15, ARL4A, ARRDC2, ATP2B4, ATP8B1, AXIN2, B3GLCT, BCL6, BMP2, BMP5,
BMPR1B, BTG2, BTN3A1, C1QTNF3, C1QTNF5, C1QTNF9, CA4, CA8, CAMKMT, CAV2, CCN2, CD79B, CDCA7L, CEBPD, CEP85, CHCHD6, CIART, CIDEB, COX4I2, CRACDL, CSRNP1, CTDSP2, CX3CR1, DAAM1, DACH1,
DAPK1, DBP, DDIT4, DDX60, DESI2, DIPK1A, DIXDC1, DKK2, DNM3, DORIP1, DUSP1, DUSP10, DYRK2, E2F8, EFNA1, EMCN, ENAM, ENC1, ENPP2, ENTREP1, EPHA3, ERF, ESR1, ETNK1, ETV6,
EVA1C, F3, FAM13C, FAXDC2, FBXW7, FIGN, FLRT3, FOXN2, FSCN1, FUCA1, FZD7, GAB1, GADD45G, GALNT15, GBP1, GRAP, HDAC9, HES1, HHIPL1, HLA-DMB, HMCN1, HS3ST5, ICAM2, ID1, ID2,
ID3, IER5, IFI44L, IL33, IPMK, IRS1, ISG15, ITGB6, KBTBD2, KCNA5, KCNMB3, KDM4A, KIF17, KLF2, KLF4, KLF7, KLHL24, KY, LAMA3, LAMA4, LDLR, LGI1, LHFPL2, LIMA1, LOXL1,
LRCH2, LRRC17, LXN, MCL1, MET, MGAT4A, MID1IP1, MRTFB, MSTN, MTF2, MTMR3, MXD4, MYADM, MYO5C, NEDD9, NFATC2, NFKBIA, NOL4L, NR1D1, NR1D2, NR3C2, NRN1, OAF, OLFML2B, OTUD1,
PALD1, PCDH12, PDP1, PDZRN3, PER1, PER2, PER3, PGF, PHACTR2, PIK3IP1, PIK3R3, PKD1L1, PKP1, PLCB4, PLCL2, PLEKHO2, PLK3, PLOD2, PLSCR1, PPDPFL, PRCP, PREX2, PRKCE, PRKD2, PROCR,
PTCHD1, PZP, RAB32, RAPGEF5, RASAL2, RBMS1, RCN3, REEP2, RFLNA, RFX3, RHOB, RHOBTB1, RHOJ, RNF122, RP11-1023L17.1, RP11-18B3.2, RP11-766F14.2, RSU1, SEC16B, SEC24D, SEMA5A, SEMA6D, SERINC5, SERPINE1, SERPINI1,
SGCE, SGPL1, SH2D3C, SIN3A, SLC12A2, SLC1A7, SLC20A2, SLC23A2, SLC35D1, SLC36A2, SLC38A2, SLC38A4, SLC43A3, SLC4A4, SLC9A9, SMIM14, SMIM3, SNAI2, SNAPC1, SPRED2, SRGAP2, SSBP2, SSBP3, SSH2, ST6GAL1,
STIMATE, TAMALIN, TESK2, TET1, TFPI2, TGIF2, THRB, THSD7A, TMCC2, TMEM131L, TMEM170A, TMEM204, TMEM231, TMEM88, TNFRSF19, TRIM47, TRIP6, UBA7, VEGFC, WLS, WWTR1, YOD1, ZNF395, ZNF521, ZNF618

Down-regulated or lower (250):
ABHD2, ADPRH, AGO2, AIRIM, AKIRIN1, ALKBH4, ALPK3, AMER1, ANGPTL2, ANGPTL4, ANXA3, AOX1, APBB3, AQP3, ARHGAP26, ASB2, ATOH8, BACH1, BCAR1, C19orf12, CCDC174, CCDC68, CDKN1A, CENPBD1P, CERK,
CHD7, CHST10, CHST15, CHSY3, CIC, CISH, CLDN12, CNST, CNTFR, COA7, CPEB4, CRK, CSRNP2, DAAM2, DDIT3, DOK7, E2F3, EEIG1, ETS2, EYA4, FAM110B, FAM124B, FAM181A, FBXO34, FCGR3B,
FCN3, FITM2, FKBP5, FLCN, FNIP2, FOXO1, FPR1, FSAF1, FYB1, FZD5, GABARAPL1, GADD45A, GCNT4, GINS3, GNPDA1, GPAT3, GPR157, GRAMD4, GTF2IRD1, HDAC4, HK2, HOMEZ, HSP90AA1, HSPA1A, HSPA1B,
IL6R, ING1, INHBE, INKA2, IRF2BPL, IRX3, JADE2, JAML, JOSD1, JUNB, KBTBD6, KBTBD8, KCNQ4, KCTD1, KLHL29, LARP4, LONRF3, LPIN1, MAD2L1BP, MAFA, MAFF, MAP3K14, MARS2, MAT2A, MBP,
MED17, MEN1, MGA, MLPH, MNDA, MOB3C, MOCS1, MRAS, MSANTD4, MT1X, NABP1, NANP, NAP1L5, NFIL3, NFYA, NKX3-1, NPTX2, NR4A1, NR4A3, NRIP1, NUFIP2, OSBPL11, OSBPL6, PALMD, PANK1,
PCNT, PDE4D, PDE7A, PDK4, PERM1, PGBD4, PHC2, PIP4P1, PLEKHA1, PMP22, PPARGC1A, PPARGC1B, PPP1R3B, PPP1R3C, PPP2R1B, PPTC7, PRKAG2, PTPRE, PTPRJ, RARA, RBM39, RBM8A, RELT, RHOBTB2, RIC1,
RND3, RNF114, RNF125, RP11-64B16.2, RRAGC, RRS1, RTN4RL1, RUNDC1, S100A8, S100A9, SELENOI, SELL, SEPHS2, SETDB2, SGK1, SIK2, SIPA1L3, SIRAL2, SLBP, SLC16A6, SLC22A5, SLC25A30, SLC25A32, SLC25A5, SLC26A2,
SLC31A1, SLC35B4, SLC38A1, SLC38A7, SLC3A2, SLC61A1, SLC66A1, SLC7A6, SMAD3, SNN, SOCS7, SPRY2, SPTSSA, ST3GAL1, ST3GAL5, ST6GALNAC3, ST8SIA4, STOX2, SYCP3, SYNJ2, TADA2B, TBC1D22B, TBC1D8, TENT5A, TM2D2,
TMEM167B, TMEM192, TNFRSF12A, TNFRSF1B, TNFSF10, TP63, TRIM25, TRIM35, TRMT5, TSC22D1, TSC22D2, TTC4, TTLL4, TXLNA, TXNL4B, UBE2QL1, URGCP, USP2, USP51, USPL1, VAMP1, VEGFA, WBP2, WNT9A, ZBTB16,
ZBTB48, ZBTB9, ZC3H10, ZC3H12A, ZKSCAN4, ZNF10, ZNF12, ZNF189, ZNF250, ZNF274, ZNF30, ZNF331, ZNF337, ZNF417, ZNF540, ZNF552, ZNF564, ZNF584, ZNF615, ZNF622, ZNF697, ZNF70, ZNF747, ZNF764, ZNF786

Gene list: Pulse Acute Exercise-Responsive Nr4A3 GSE87748 1
Study: GSE87748
